Gene list: BDKRB2
Species: Homo sapiens
Database: Harmonizome dataset LINCS L1000 CMAP CRISPR Knockout Consensus Signatures
Description: bradykinin receptor B2. This gene encodes a receptor for bradykinin. The 9 aa bradykinin peptide elicits many responses including vasodilation, edema, smooth muscle spasm and pain fiber stimulation. This receptor associates with G proteins that stimulate a phosphatidylinositol-calcium second messenger system. Alternate start codons result in two isoforms of the protein. [provided by RefSeq, Jul 2008] (NCBI Entrez Gene Database, 624)
Link: https://ncbi.nlm.nih.gov/gene/624
Set type: gene perturbation
Association: gene-gene associations by differential expression of gene A following perturbation of gene B
Measurement: gene expression by L1000 assay

Increased expression (250):
DNAJA3, FABP4, HSPB1, IFI27, TSPAN13, CD36, FIS1, VWF, CA2, GNG11, STOM, CAV1, TBC1D9, ID3, LGALS13, C1QA, ADH1B, CPE, FZD6, AKR1B10, CLU, CXCL10, ADIRF, HSD17B2, SERPINB5,
ACKR1, TM4SF1, ITGA6, FGF13, HSPB8, AQP3, CCL19, SPARCL1, TIMM17B, CHN1, IFI16, S100P, CDKN1A, TBX3, SIK1, BTG3, APOLD1, ATF3, HMGCS2, FHL1, LUM, NNMT, LOX, RGS5, HHEX,
CXCL14, KRT17, SLC30A1, TCIM, MTUS1, TSPAN7, EIF5, MT1M, FXYD3, KRT13, LAMP3, GPX1, CD40, HEY1, ENPP2, EIF5A, CXCL13, LCP1, ID1, LYPD1, SPRR1B, CYB5A, GJA1, HK2, ADRA2A,
IFI44L, LYZ, KRT5, C1QB, MCL1, C1S, RND3, TRIM14, PALMD, PPP1R3C, NPTX2, COPS7A, CD93, ARNT2, BAZ1A, ELK3, IFNGR1, PLEK, CAV2, SELE, PDE4B, ELF1, CLCA2, NID1, CHIC2,
IL15, FABP5, CDH5, SRC, GABARAPL2, RAPGEF2, XIC, HECA, PEA15, MIR22HG, WDR1, BST2, SST, STAP2, PON2, KRT6A, CANX, ROBO1, MAT2B, UBE2B, MARF1, DYNLT1, ETS2, GBP1, IL1RN,
PLEKHA5, CNN3, MYO1C, FOXF1, DOCK9, PEG10, CLCA4, SPRR3, FOXF2, CRCT1, ADIPOQ, MT1G, IFIT1, ISG20, KRT14, BANK1, ADGRG6, SELL, ELL2, CSRP2, SNAP23, TFPI, TCP1, BMP2, SGK1,
HSP90AA1, TRIM22, TFRC, MT1E, TXNL4A, SPRR1A, BDNF, CSTA, STK10, RSAD2, DDX3X, PSMD10, GPC3, CXCR4, PLA2G2A, LIMS1, RCN2, C1R, LMO2, CALML5, SEMA6A, PLVAP, MPZL2, LRRC17, MAP3K7CL,
FAM13A, AADAC, PARP12, AQP1, RTN2, RGS13, P2RY14, MT1F, ACKR3, CADM1, NR4A1, CYP2J2, DCLK1, CLIC2, TFAP2C, MN1, PPARG, BEX3, TXNL1, CCR7, ST3GAL5, USO1, CTSC, PSCA, PERP,
IFI44, SGCE, TAGLN2, BCAP31, PGF, SPRED2, PDK4, L1CAM, ME2, TNFRSF1A, THBD, LGALS3BP, BEX1, SPINK5, NPY1R, SMPDL3A, CFH, DUSP11, ANOS1, ITIH5, CXCL9, PRDX2, ACTR10, ADGRG2, BIRC3,
CD69, MECOM, LEPROTL1, EGLN3, ERAP1, DEPP1, HOPX, ADGRL4, A2M, HCRT, PEX3, VCAM1, LAMA4, PCK1, RIPOR2, GATM, PDZD2, MRPL18, PDE2A, TGFBI, SELP, TNS3, ALCAM, ATP6V1C1, ADAM12

Decreased expression (250):
LCN2, HS2ST1, PROM1, IPO13, ADO, LTF, PCP4, HERPUD1, KRT19, CLEC11A, ENC1, MMP1, DPEP1, RTN3, VCAN, SFRP4, CLDN3, EPCAM, CXCL8, BPHL, PLAAT4, RPS4Y1, DDAH1, LYN, BRD2,
AMACR, DEGS1, PCDH9, CYP1B1, SLC5A6, RAB25, CHST2, MMP7, COL9A2, MYB, TIMM22, CALB1, PLAAT3, PHLDA2, CA12, VTCN1, TMC5, COCH, S100A4, ELF3, LGR5, TBL1X, AOC1, LZTS3, PNMA8A,
TRPM4, DDX3Y, TTC38, TACSTD2, ADAP1, ASRGL1, TST, KDM5D, OLFM4, AZU1, PDZK1IP1, PTK2B, CXCL3, ZNF329, EMP3, NKX3-1, MZB1, ARMCX1, TMEM158, STK38, RAMP1, GNA11, NDRG1, CUEDC1, ARHGAP22,
LHPP, PDE9A, CAMKK2, FADS1, RAB40B, UCHL1, LEFTY1, NVL, IGLL1, SPATA20, S100A12, NFAT5, MLPH, BPIFA1, TSPOAP1, ANXA6, HAS2, NT5E, RUBCNL, EYA2, RNASE2, INHBA, AGAP1, SSBP3, AAMDC,
DIRAS3, FXYD2, CXCL5, S100A9, CTBP2, TM7SF2, IL17RB, PCNX4, CDC20, CLIP2, NPEPL1, RARRES1, CAPG, HDAC9, BMP4, PHYH, HACD1, LTBP2, TCN1, ACSM3, HOMER3, MGP, BGN, CHI3L1, COL1A2,
PACSIN3, PTPRD, SLC2A3, ZNF580, RPRD2, EIF1AY, MZF1, RCBTB2, LSM7, ABHD2, GABRP, PRUNE2, SIGIRR, PENK, TESC, KHSRP, CST1, KCNK5, CFP, ABCF1, H2AC25, SPINK2, CDC42BPA, CTPS1, POSTN,
RBPJ, GALNT3, DDAH2, OPLAH, DNAJC7, CRYM, RRBP1, NISCH, PHF1, FGF1, MUC16, DPP4, PLAUR, BSPRY, ZIC1, LMNB2, MICAL2, RNF43, EPHX1, NSMF, TFAM, DPP6, DIP2C, GALNT11, GTF2H4,
PCCB, VEGFA, PDP1, PDZD8, DACT1, LSM5, POLR2L, RGS10, EFHD1, CTDSPL, FASN, TRAPPC3, KCNN2, GFAP, CALML4, OGDHL, EML3, STEAP1, CXCL1, NDUFA3, CDH16, IDH2, CSNK1E, CPSF1, PDE4A,
ARID1A, FCN1, FAAH, CAMK2B, COBL, MUC4, ERMP1, ZNF22, DEFB1, APOD, CALM3, JUND, CCKBR, AKR7A3, CAMP, PEG3, NEFM, ATXN1, EHMT2, SLC27A5, LILRA2, SLC3A1, DEPTOR, BIK, HS3ST1,
PHACTR1, PPM1H, RAB27A, DAPK3, BPI, PKN1, VAV3, PRRC2A, CD3D, PPIE, ALDH3A2, TSPYL5, CAPN6, ME3, INAVA, CSTF2T, ZNF551, MMP14, CLASRP, COG7, NME5, PPP1R9A, OAT, KCTD12, SLC11A1
